# CPC007 VCAP 24H-ncgc00183690-01-10.0

Organism: Homo sapiens
Source: Enrichr library LINCS L1000 Chem Pert
Set type: genes differentially expressed after treatment with a drug or compound
Resource: https://clue.io/

Up-regulated or higher (156):
PPIL2, EHD3, TLCD3A, CHRDL1, TRIM13, EIF1AX, EDDM3B, CBLL1, TBC1D1, TDRD3, STX1A, BMP3, CXCL9, KIF2C, FLJ42627, APLNR, CASP10, WSB1, RBM15B, LPCAT4, ADAMTS7, NRF1, SPPL2B, CLTA, CCDC59,
KCNH6, CIZ1, DSG2, CTTN, PREPL, CCDC91, CERS4, PPFIBP1, RSU1, ARL4D, RETREG2, JUN, DCAF11, HIGD1B, IL22RA1, APPBP2, ARHGAP28, GOLGA1, APOE, CSF2RA, CELF3, ZNF132, TCP11L1, SOX11, XK,
NRP1, PLXDC1, GYPA, ATP8A1, B9D2, ABCC8, TANK, GHR, DNAJC6, FAIM, SQLE, ADH5, BAG4, EPAS1, LILRB3, ERAL1, CCT6A, PPFIBP2, RPA1, ST8SIA3, GUF1, DDX28, ANP32E, FBXL12, LSM14A,
ADK, RENBP, CLCN7, PAX8, PTK2B, DNAH6, LUM, NAXD, TCF12, AASS, NOX4, IFNA2, HTT, EFCAB11, ANKRA2, CALU, ABCA4, CYP4F11, GRN, ABCD3, CDC14A, ANO2, CEP72, SIRT3, PTPN22,
TCF7, NPEPL1, CACNA1I, CNOT8, EIF4EBP2, PKP3, NOX5, ATP5MJ, PPP1CC, HOXB8, ITGB5, NOTCH1, ALOX5AP, P4HTM, DPF2, RNASEH2A, LHCGR, RREB1, LOXL2, ASMT, GRM5, AMDHD2, NKAPD1, FNDC4, HOMER2,
CCDC92, AK2, CACNG5, HUS1, COL1A1, EGOT, ARHGAP35, ATAD2, SPAG7, AOX1, PTPRC, ASIC2, BATF, CREBBP, ATP2B1, C5, CCL25, PTGDR, NR4A3, SLC2A6, ATG9A, COPZ2, AURKA, NPHP4, CASP6,
CA12, AKR1C3, SORBS3, HNRNPA3, CACNG4, CD55

Down-regulated or lower (61):
AAGAB, ABHD2, ACOT7, ACSL5, AKAP9, ANKRD36BP2, ANXA2P3, ARPC3, ASIC1, BAD, BAIAP3, CABIN1, CALM3, CAPN2, CAPZB, CBLB, CDK10, CEP135, CETN3, CHIC2, CLINT1, COPB2, CTTN, DAXX, DCTN1,
DICER1, EED, EID1, ELOVL1, ETNK2, FBN1, FLNB, GAD1, H2AZ2, HIF1A, MAPKAPK2, ME2, MTFR1, MYBL2, MYL9, NIBAN1, NPC1, NUS1P3, ODR4, OXCT1, PAICS, PIK3R3, PSMB10, QTMAN, RECK,
SMNDC1, UBE3B, UBE3C, VPS72, ZC2HC1C, ZMYM2, ZNF148, ZNF821, ZNF839, ZNF862, ZSCAN12
